yohimbine-6777
Homo sapiens, Harmonizome dataset CMAP Signatures of Differentially Expressed Genes for Small Molecules

Set type: small molecule perturbation
Association: gene-small molecule associations by differential expression of gene following small molecule perturbation
Measurement: gene expression by microarray

Increased expression (100):
WDR62 SPTLC2 SAYSD1 KLHL22 ZNF804A FBLN1 SNCA GREB1 PI4K2A LRRC75B MT3 KDM4B ETV6 EPHX2 BORCS6 MYO10 VAX2 RGS12 BLZF1 BCAM SLC47A1 CYLD PTK6 POLR2A PCDHA9
EHD2 KCNJ15 HFE CABP2 VASH2 CHST5 ZNF606 FADS2 RND2 CTIF UNC13A FLJ11710 SHOX2 PLK3 LOC157562 INPP5J COL11A2 BUB1 XPNPEP1 MMP19 VPS9D1 LAMP3 RGS5 ADRB3 COL6A1
DYRK3 NALF1 CYP1A1 GPR161 MRNIP SKIL LRP12 FUT2 JHY A2M CTBP2 ATP8B2 PLAAT2 PTPRM COX6A2 CCDC88C SLC39A9 PDLIM5 MYH14 OPRL1 PLIN2 GSPT1 HLA-DOA MACF1 ADCY1
SLC6A20 SDHB SERGEF AMT SLC9A7 TAOK1 IGLJ3 IGFBP5 OR2F1 MCF2L POU4F2 RPGRIP1L CTSZ SLC16A5 DTX2 C3 DLGAP4 TIMP3 IFT27 PIK3IP1 MSI1 KLHL35 CRIP1 DUSP13B A1CF

Decreased expression (98):
C1orf159 LMO2 NHEJ1 ACAD10 LGALS4 ACP2 ACSF2 ERMAP FAM184A STARD5 TSPYL2 ZNF573 TUBA3C NFKBIE FSD1 ALOX12P2 FKBP5 PRKRIP1 TRPC4AP SOX12 SOX3 BAX KLHL21 GSTCD PLEKHO1
ZNF184 USP27X APOLD1 LAMA3 SPATA7 HOXC8 IFT22 HMOX1 NT5E THBS3 ARC ABLIM3 MEFV RNF121 ARRB1 FRS2 PRR7 MEIS1 NDE1 TRAPPC14 MINDY3 MRM1 APOD BGLAP ZNF701
USB1 IFI6 MAST3 KDM8 ZNF286A OVGP1 CAPRIN2 FAAP24 ZNF813 SMCO4 YIPF3 CD302 TMC5 ZNF85 ZNF675 GATA4 EEF2KMT PLA2G4C DNAL4 TRABD PCDH12 CDK20 CRY2 CCP110 R3HCC1L
SIGLEC15 SMR3A EGLN3 DNM1 MTERF4 MATK GPX2 ZNF324 KDM5C NUP62CL ZBTB22 RCN1 LINC00115 TEP1 FAM50B SNAPC2 CFAP44 TMEM183A DSE SIRAL2 CLDN15 FOXRED2 SLIT2
